Gene set: CFAP126
Species: Homo sapiens
Database: Harmonizome dataset CM4AI KOLF21J CRISPRi Gene Perturbation Atlas
Description: cilia and flagella associated protein 126 (NCBI Entrez Gene Database, 257177)
Set type: gene perturbation
Association: gene-gene perturbation associations by differential expression of gene A following perturbation of gene B
Measurement: gene expression by RNA-seq

Increased expression (250):
ARHGDIB, BTC, FGL2, TSGA13, RAX, PDYN, FOXA2, GPR151, SSTR1, NOD2, PDZD9, CCDC61, ZNF503, SLC5A8, SLCO1B3, GJA5, HLX, FAM90A26, UPK3B, CD6, INHBC, LURAP1L, NYAP2, MYO7B, UCN,
TMEM191B, GJB1, TKTL2, MS4A14, GLRA3, KIAA2012, CRH, ACVRL1, DLX4, S100A2, MUC20, CRYGN, LBX2, B3GNT8, ADAMTSL2, CYP4F12, LRRC53, ARHGAP30, ASB10, APEX1, OLFM4, ADH1A, MYOM3, REN, LOC124900192,
SPRR1B, TRPV3, BMP3, DNMT3L, FAM90A11, DDC, OTOF, MCHR2, CMA1, PNLIPRP1, MGAT4D, HTRA4, CEACAM8, TMPRSS4, TTR, SPATA25, H1-6, CCDC187, SPMIP11, DRC5, OR56B2, SPEGNB, SPMIP3, MYMK, MUCL3,
GARIN1A, CFAP157, TEKTIP1, SPATA46, DYNLRB2, ABCA9, ABCA8, CATSPERD, LDHAL6B, AXDND1, SUB1, MAK, IRF9, LTBP2, TLE6, OAS2, TMEM229A, RLBP1, IL5, MIA, ARL14EPL, LTF, COX8C, TAS1R1, FAM131C,
ALG10B, NR0B1, EXOC3L1, CREB3L3, SEMA3G, KLRF1, DDX43, NPIPB15, EMX2, MCAT, ADAM2, ADAM7, TRADD, SPINK9, SH2D4B, TAF7L, CDH10, CLEC4D, KLHL41, KLF1, LCN1, GP1BA, DRD2, IGFBP7, MR1,
LCT, GP2, CST4, AQP8, HHATL, CYP1A1, MAB21L3, C2CD4A, PCDHGA2, NT5C1B, DAPL1, SLC38A3, LYPD5, NAT2, KCNA5, DDI1, LAMB3, WNT2, EOMES, LYZ, PRH2, NR5A1, KCNN4, DSC1, VAX2,
KLK15, COL6A5, TTC16, CWH43, PRR35, ANKRD53, FERMT3, CFP, XCR1, NPR3, ALOX15B, EYA1, CD22, ACADL, PARP3, FADS6, ZNF534, RTN4RL1, TAS2R46, BIN2, NEUROD1, NEUROD2, RP1, SDSL, ZNF678,
FAM81B, ACKR2, PRRX1, ALAS2, KANSL3, ESAM, KRT15, IL18R1, IL37, RNF39, SOWAHD, CRYBA4, ACVR2B, SNRPD2, ZCCHC3, POLR1G, KLF12, PWWP2A, MRPL1, NELL1, LCK, MEGF9, HK2, MICU1, NIN,
CNDP1, NRGN, PPP2R3A, ZNF672, ADAMTS4, DERL2, ANKRD24, MGLL, OTUD1, F2R, F3, LTV1, UBXN11, GPATCH11, COASY, ZNF692, LMBR1L, DNAJC25, H1-3, LRP10, BRWD1, SMG9, SHANK2, UPF3B, RABL2B,
PIEZO1, YWHAH, SRRT, AFG2A, RETREG2, CCSER2, YTHDC2, RNF170, GPR141, SRSF6, CLIP3, CDV3, ZNF850, TMEM160, ERVH48-1, KCNH8, KBTBD3, PABIR3, PRRC2C, RFPL2, ANO6, CCDC14, MIER1, MTMR14, CNNM4

Decreased expression (135):
CIMAP1D KCNJ9 COL16A1 MUSK TNIP3 TTLL9 MPZ PGBD4 CPLX1 ETV2 SCAP LOXL4 ANXA1 SPDYE2B PADI2 GREM2 KCNJ15 CBFA2T3 PCDHB9 AKR1C2 TNFRSF6B H2BC13 FLACC1 ERVW-1 CES4A
ELFN2 MGAM PAPOLB IMPG2 DLK1 PXDC1 MTMR11 ID1 SPDYE16 RNF113B STRIT1 RAET1E PDE6G ACTR3C MAPK11 KRTAP5-11 ANKRD63 TSPAN1 KCNS1 CHMP4A KLK7 PWWP2B OBSL1 RAB27B GFY
ZNF143 DLX3 SCNN1D SERPINI2 RIBC1 DCAF12L1 DYDC1 STAC3 NEDD9 MAPKAPK2 CNBD1 PHETA1 GATD1 ARF4 ALDH2 PHIP PARD6B CHD1L MICALL2 SLC25A10 ZSWIM7 TMEM120A USP21 SYPL1 PTH2R
OXCT1 CST3 SLIT1 ADGRE2 TUBG1 NAB1 EXOG CCDC40 PPP1R21 EPHA2 SPATA13 ODAD1 TTYH2 TSGA10IP INPP5J USP2 SFN TAX1BP1 ERBB4 BDH1 MRPL48 MCM10 TTC39A HNF4G RBMS1
SIPA1L2 TMEM116 KCNG3 NGF EFHB DEXI MRPS21 BANK1 PPME1 ABCF3 PHC2 FYRD1 EGLN2 CUTC FPGT TRIM14 DDIT4 PPARD MED18 OLA1 ZNF544 TMEM126A TOP1MT NASP FADS2
RNLS CAMK1D CITED4 TOMM7 ZNF697 TPCN2 TXNDC15 LEFTY1 BRME1 CA5B
